# KCNK5

Organism: Homo sapiens
Source: CM4AI KOLF21J CRISPRi Gene Perturbation Atlas, Harmonizome

Up-regulated genes (283):
GPT2 EOMES THAP4 NPC2 SULT1E1 SCAP PARP11 MID1IP1 LRRC61 COX7A2L SSTR5 RNF185 RNASEK TREML1 EI24 DNAAF8 TRPM5 MFF CFL1 AQP1 FOXG1 SOX30 C11orf58 RGL4 S100B
TMPRSS11A PEX16 FHIP1A SERPINB2 PDE6A CALML5 SCN10A PRRC2B GALNT5 ZBTB42 CRTAM PEG10 TRIM75 RFX3 LMOD2 SLC19A3 ZC3HC1 BATF ITK CELA2B RIMBP2 EID1 EGFLAM FAHD2B SMIM10
MYO18B CSF2 RPL32 VSX1 INSM1 ZNF831 ST6GALNAC1 CNR1 PPDPFL NOX3 CATSPERT SERPINA5 CDKN1C STX11 EPRS1 DNAAF6 SLC39A5 KCNA5 LPA GPR37L1 RFPL1 CAPN11 SLC26A4 STOX1 KCNK18
STX2 ZNF674 DUSP29 FAM124B CFAP52 IST1 ITPRID1 CIB4 LGALS3 TCF21 NDUFAB1 ZFYVE1 DOHH STARD4 TRADD OR2F1 ZNF507 TPGS2 CDH10 GPR4 SAMD9 ARRDC5 TSPYL6 BSX FAM43B
CXXC5 VWA5B2 KLF4 TBPL2 PAG1 TBX3 LY6G6D TMEM95 TSPAN32 ESPNL RPS15A TBC1D26 KCNK9 CT55 CYP1A1 TTPA CATSPERZ RUSC1 ADAMTSL2 SPDYC FAM180A CPB1 BLOC1S5 DIPK1C LHX1
CCN3 GRAP CD1D LBHD2 RAB44 TOMM6 C9 GABRA4 NLGN3 HEPHL1 CCL24 GOLGA6B NXPE4 GPX6 COL17A1 ZNF292 SPINK6 SPARCL1 FIMP1 ABCG5 PSKH2 CNPY3 VDR PFN1 TTLL7
SLC17A8 LOC124902436 IL5 HS3ST6 PSD2 C11orf91 SERTM1 TNFRSF13B PSMD11 RS1 TEKTL1 GMEB1 GSTT2 SSTR1 FAM240A SAMD10 CFAP141 SIDT1 UCP3 WASL DIAPH3 F13B IRAG2 CA11 ECSIT
CFAP206 LYG1 RPS3A NDST4 FGFBP1 FGF21 TRIM28 KIAA1217 MUSK AMH NDUFB10 ADH7 COX5B FAM186B NUTM2A MUC6 PKHD1L1 SMIM17 RPS19 SMURF2 TMEM139 KLF1 UNC45B LCP2 KRT17
TSLIG3A ELK1 DNAJB13 HSPE1 OTUB1 LRRC46 THSD1 PPP1R27 MPP4 SMIM22 PNMA6A BORA TPH1 TCHH TNRC18 LINC02798 NPIPA8 RPL19 ACSL5 HNMT DDX53 NEURL3 HJV IL22RA1 GGCT
FNDC8 DEFB124 DES S100A5 UGT2B17 GDF6 CD68 TAF7L CCS AGR2 CD36 NSG2 SLC16A6 CPO DUSP9 PRR13 GATA5 MVB12A SPOCK2 EHBP1L1 TDRKH EPO SMIM45 TIMM9 NFILZ
MAP1LC3C HEATR9 TAF6 SLC2A2 PRB1 SPZ1 DLK2 TAL1 MBOAT4 CIMIP2B RPL9 GSTP1 GMNC KLHL6 JPH1 TAT H2BC3 PROM2 NANOS3 APOD STAP1 PGBD4 TACSTD2 FZD1 RFX4
TMEM100 PPP1R3G UBXN10 GALP OXGR1 GJB2 CRB3 ADRA2A
